Gene list: Genes Up-Regulated In Genes Changed In Fragile X Syndrome iPSCs Vs Fibroblasts GSE21348
Species: Mus musculus
Database: Enrichr library HDSigDB Mouse 2021
Study: GSE21348
Set type: gene signatures collected for Huntington's disease research
Resource: https://www.hdinhd.org/

Genes (1419):
Aaas, Aass, Abcg2, Abhd12b, Abhd17b, Abhd18, Abi2, Ablim1, Acaa2, Acadm, Acat2, Acbd7, Acer2, Acoxl, Acta1, Acvr2b, Adam22, Adamts16, Adamts19, Adcy1, Adcy2, Adcyap1r1, Add2, Adgrl1, Adgrl3,
Adgrv1, Adnp2, Adsl, Afap1l2, Afdn, Aff1, Afmid, Ago1, Agpat4, Agpat5, Agtpbp1, Ahcy, Ahcyl2, Aif1l, Aifm1, Ak4, Ak7, Akap5, Akap8l, Akirin1, Aldh3a2, Aldh5a1, Aldoc, Alg13, Alg6,
Alms1, Alox5, Alpk3, Alpl, Alx1, Amer1, Amt, Anapc1, Angel1, Angpt2, Ank3, Ankef1, Ankle1, Ankrd1, Ankrd46, Ankrd6, Ano5, Anp32a, Anp32e, Anxa3, Ap1g2, Ap1m2, Apeh, Aplnr, Apoc1,
Apoo, Aqr, Arfgef1, Arg2, Arhgap19, Arhgap42, Arhgef16, Arhgef26, Arhgef39, Arhgef9, Arid3a, Arid3b, Arl5b, Arl6ip1, Arrb2, Arsg, Arvcf, As3mt, Ash2l, Asrgl1, Ass1, Atad5, Atcay, Atf7ip, Atf7ip2,
Atg4c, Atic, Atl2, Atp12a, Atp1a2, Atp1a3, Atp1b1, Atp1b2, Atp7b, Atp8a1, Atrnl1, Atxn7l1, Aunip, Aurkb, Auts2, Axin2, Azin1, B3galt1, B3galt5, B3gnt7, B4galnt3, B4galt6, Baiap2l1, Bak1, Bambi,
Bcat1, Bcl11a, Bcl2l11, Bcl2l12, Bcl2l14, Bend3, Bend4, Bend5, Bex1, Blm, Blmh, Bmp7, Bmpr1a, Bora, Bphl, Brd7, Brip1, Brsk1, Brwd3, Bst2, Bub1, Bub1b, C3ar1, Caap1, Cachd1,
Cacna2d2, Cadm4, Cadps, Calb1, Calcr, Camkmt, Camkv, Capn6, Card11, Cbr4, Cbs, Cbx2, Cbx5, Ccdc134, Ccdc136, Ccdc138, Ccdc141, Ccdc181, Ccdc3, Ccdc77, Ccdc88c, Ccnb1, Ccnb1ip1, Ccnb2, Ccnc,
Ccnd2, Ccne1, Ccnf, Ccnj, Cd200, Cd2ap, Cdc23, Cdc25c, Cdc7, Cdca7, Cdca7l, Cdh1, Cdh3, Cdh8, Cdk1, Cdk5rap1, Cdon, Cds1, Cebpz, Cecr2, Celsr1, Celsr2, Celsr3, Cemip2, Cenpa,
Cenpe, Cenpf, Cenph, Cenpi, Cenpv, Cep152, Cep44, Cep68, Cep78, Cep85, Cer1, Cers4, Cers6, Cetn3, Cfap263, Cgn, Cgnl1, Chd7, Chek1, Chek2, Chml, Chmp4c, Chrm3, Chrna5, Chrna7,
Chrnb1, Chst15, Chst4, Chst5, Chst9, Ciapin1, Cib2, Cimap3, Ckap2, Ckap5, Ckb, Cks1b, Cks2, Clasp2, Clcn4, Clcn5, Cldn10, Cldn6, Cldn7, Clmn, Cltrn, Clybl, Cmas, Cmtm4, Cndp2,
Cnih2, Cnksr2, Cnmd, Cnot1, Cnpy2, Cnpy3, Cntn1, Cntnap3, Cntrl, Cobl, Coch, Col26a1, Copg2, Cops7b, Coq5, Coro2a, Cox17, Cpap, Cpne4, Cpsf3, Cpsf4, Cpt2, Cpvl, Crabp1, Crabp2,
Creb3l4, Crhr1, Cripto, Crispld1, Crkl, Crmp1, Cse1l, Csnk2a1, Csrnp3, Cstf3, Ctbp2, Ctdspl2, Cth, Ctnnb1, Ctnnd2, Ctps2, Ctsl, Cwf19l1, Cxadr, Cxcr4, Cyb5r2, Cyfip2, Cyp26a1, Cyp2r1, Cyp2s1,
Cyrib, Cyyr1, Daam1, Dapk1, Dars2, Dbt, Dcaf15, Dclk1, Dcp2, Dcph1, Dctpp1, Dcxr, Ddx11, Ddx25, Ddx39b, Ddx46, Depdc1b, Dffa, Dhcr24, Dhcr7, Dhrs11, Dhrs13, Dhtkd1, Dhx33, Dhx36,
Dicer1, Dipk1b, Dlgap1, Dlgap5, Dlk1, Dlx5, Dmkn, Dna2, Dnaaf2, Dnmt3a, Dnmt3b, Dolpp1, Dph6, Dppa2, Dppa3, Dppa4, Dpysl3, Dsc2, Dsc3, Dscc1, Dsg2, Dtnb, Dtwd2, Dtx4, Dus4l,
Dysf, E2f5, Echdc3, Ect2, Ednrb, Edrf1, Eed, Efcab10, Efhd1, Efna3, Egflam, Egln3, Eif4e3, Elapor2, Elf3, Elmo1, Elovl6, Emb, Enoph1, Enpp5, Ensa, Eomes, Epb41, Epb41l4a, Epb41l4b,
Epcam, Epha1, Epha7, Ephx2, Ephx3, Erbb3, Erc1, Erc2, Esco1, Espl1, Esrp1, Esrp2, Esrrg, Etv4, Exosc1, Exosc2, Exosc5, Extl3, Eya1, Ezh2, F11r, Fabp5, Fabp7, Fahd2a, Fam117a,
Fam117b, Fam124a, Fam161a, Fam169a, Fam174b, Fam184a, Fam221a, Fam222b, Fam234b, Fam72a, Fancd2, Fanci, Fancl, Far2, Fastkd1, Fbl, Fbxl13, Fbxo16, Fbxo22, Fcho1, Fdft1, Fdps, Fgd4, Fgd6, Fgf12,
Fgf13, Fgfbp3, Fgfr2, Fgfr3, Fgfr4, Fhdc1, Fign, Fignl2, Fkbp5, Flad1, Flrt3, Flvcr1, Flvcr2, Fnbp1l, Foxh1, Foxo1, Foxred1, Frem1, Frem2, Frmd4b, Fsd1, Fubp1, Fuca1, Fus, Fxn,
Fxyd6, Fzd3, Fzd5, Fzd8, G2e3, Gabbr1, Gabra5, Gabrb3, Gabrp, Gabrq, Gal, Galnt13, Galnt3, Gap43, Garnl3, Gart, Gatm, Gca, Gcdh, Gch1, Gcnt2, Gcsh, Gdap1, Gdf3, Gemin2,
Gga2, Ggt1, Gins1, Gins4, Gja1, Gja5, Glb1l2, Glb1l3, Glcci1, Gldc, Gli1, Glmn, Glo1, Gls2, Gmnn, Gnal, Gng4, Got2, Gpbp1, Gpc2, Gpc3, Gpc4, Gpld1, Gpm6a, Gpm6b,
Gpr160, Gpr19, Gpr63, Gprc5b, Gprc5c, Gpt2, Gpx2, Grb7, Greb1, Grid2, Grik5, Grip1, Grk3, Grm4, Grpel2, Grtp1, Gstcd, Gsto2, Gstp1, Gstz1, Gtf2e1, Gtf3c2, Gtpbp1, Gtpbp3, H2ac12,
H2ac13, H2ac19, H2ac20, H2ac21, H2ac22, H2ac23, H2ac4, H2bc12, H2bc14, H2bc15, H2bc18, H2bc21, H2bc6, H3c13, H3c14, H3c15, H3c6, H4c14, H4c6, Hacl1, Hadh, Hand1, Haspin, Haus4, Haus6,
Hdac1, Hdac2, Hdhd2, Hdhd5, Helb, Hells, Herc6, Hey2, Hic2, Hilpda, Hjurp, Hmgb2, Hmgb3, Hmgcr, Hmgcs1, Hmgn1, Hmgn3, Hmgn5, Hmmr, Hnrnpa0, Hnrnpa1, Hnrnpa2b1, Hnrnpa3, Hnrnpc, Hnrnpd,
Hnrnph1, Hnrnpm, Homer1, Hook1, Hpgd, Hps3, Hs6st2, Hsd17b7, Hsdl1, Ica1, Ice2, Idh1, Ifitm1, Ifitm2, Igdcc3, Igf1r, Igf2, Igf2bp1, Igf2bp3, Igfbp2, Igfbpl1, Igsf1, Igsf3, Igsf9, Igsf9b,
Il17rd, Il23a, Ilf2, Impa2, Ina, Inava, Incenp, Ino80c, Inpp5d, Inpp5f, Ints2, Ints8, Ipo11, Ipo9, Iqcb1, Iqgap2, Ireb2, Irs4, Isl1, Isyna1, Itga2b, Itga7, Itga9, Itgb1bp2, Itgb3bp,
Itm2a, Itsn1, Ivns1abp, Iws1, Jade3, Jarid2, Jph1, Jpt1, Jpt2, Kbtbd6, Kbtbd7, Kcnj3, Kcnk1, Kcnk5, Kcnmb4, Kcnn1, Kcnq2, Kcns3, Kctd14, Kdm1a, Kdm2b, Kdm3b, Kdm5b, Kdr, Kel,
Kif11, Kif15, Kif1a, Kif20b, Kif21a, Kif22, Kif5a, Kif5c, Klf8, Klhdc3, Klhl14, Klhl23, Klhl3, Klhl4, Klhl7, Klrg1, Kmt5c, Knop1, Knstrn, Kntc1, Kpna2, Kras, Krt18, Krt8, Kyat1,
L1cam, L1td1, L2hgdh, Lama1, Lama5, Laptm4b, Lars2, Las1l, Lck, Lcp1, Ldhb, Lefty1, Lefty2, Lgalsl2, Lgi2, Lhfpl1, Lig1, Lig3, Limk2, Lin28a, Lin28b, Lingo1, Lingo2, Lipg, Lix1,
Llgl2, Lmnb1, Lmo3, Lnx2, Lonrf1, Lpar2, Lpar4, Lpl, Lratd2, Lrba, Lrp2, Lrpprc, Lrrc40, Lrrc61, Lrrc8b, Lrrn1, Lrrtm4, Lsm4, Lsm5, Lsr, Lyn, Lypla1, Macroh2a2, Mad2l1, Mad2l2,
Mal2, Map2k6, Map3k21, Map3k9, Mapre2, Mark1, Marveld2, Mastl, Mbtd1, Mccc2, Mcm3, Mcm6, Mdfi, Mdk, Mdn1, Med12l, Med14, Med28, Megf10, Meioc, Mertk, Mest, Mettl16, Mga, Mgat4a,
Mgat4c, Mgme1, Mgst2, Mif, Miip, Mis18a, Mis18bp1, Mixl1, Mks1, Mllt11, Mmp15, Mnd1, Mob3b, Mphosph9, Mpp2, Mpp7, Mpv17l, Mpzl2, Mrpl39, Mrpl42, Mrps25, Mrps31, Mrps9, Mrs2, Msh2,
Msh6, Msi1, Msi2, Msmo1, Mta3, Mtarc1, Mtf2, Mtfp1, Mthfd1, Mtmr7, Mutyh, Mvd, Myb, Mybl2, Mycn, Myef2l, Myl4, Myo3a, Myo5b, Myo5c, Myof, Myorg, Mysm1, N4bp2, N4bp3,
Naalad2, Nanog, Nap1l2, Nap1l3, Nars2, Nasp, Nbea, Ncapd2, Ndc1, Ndc80, Ndufaf7, Nebl, Necab1, Nefh, Nefl, Nefm, Neil3, Nek2, Nek3, Nell2, Nes, Neto1, Nfxl1, Nhsl1, Nif3l1,
Nipal1, Nkain1, Nkain4, Nlk, Nlrp2, Nmnat2, Nmu, Nodal, Nolc1, Nostrin, Notch1, Npffr2, Npy1r, Nr6a1, Nrarp, Nrcam, Nrxn3, Nsd1, Nsun6, Nsun7, Nt5dc1, Nt5dc2, Nts, Nucks1, Nudcd1,
Nudcd2, Nudt21, Nup107, Nup155, Nup160, Nup205, Nup210, Nup37, Nup43, Nup50, Nup62cl, Nup93, Nusap1, Nutf2, Nvl, Oard1, Oc90, Ociad2, Ocln, Ogdh, Ogdhl, Oip5, Orc1, Orc2, Orc3,
Osbpl10, Osbpl9, Osgepl1, Otulinl, Otx2, Oxnad1, P3h2, Pabpn1, Pafah1b3, Paics, Paip2b, Pak1, Pak3, Pald1, Pank1, Papss1, Paqr8, Pard6b, Parg, Parm1, Parp1, Parp2, Parp8, Parpbp, Pask,
Patj, Patz1, Pcca, Pccb, Pcdh1, Pcdh10, Pcdh11x, Pcdh19, Pcdhac1, Pcdhb2, Pcdhb3, Pclo, Pcyox1l, Pcyt1b, Pdcd2l, Pde3b, Pde7a, Pde9a, Pdgfa, Pdha1, Pdha2, Pdk3, Pdzd4, Pecr, Peg10,
Peli1, Pelp1, Pex1, Pfas, Pgap2, Pgbd5, Pgm2l1, Phc1, Phgdh, Phip, Phka1, Phka2, Phlpp1, Pick1, Pif1, Pik3c2a, Pik3c2b, Pik3cb, Pim2, Pimreg, Pipox, Pkn3, Pkp2, Pkp4, Plaat1,
Plaat3, Plaat5, Plbd1, Plcg2, Plch1, Plcxd1, Plekha8, Plekhb1, Plekhg3, Plekhg6, Plekhh1, Plk1, Plp1, Pls1, Pmel, Pms1, Pnn, Pnpla3, Pnpt1, Pnrc2, Pola1, Pold3, Polg2, Polr1b, Polr3e,
Polr3g, Pomk, Pou2f1, Pou5f1, Ppat, Ppihl, Ppil1, Ppm1b, Ppm1e, Ppm1h, Ppm1l, Ppm1n, Ppp1cc, Ppp1r16b, Ppp1r26, Ppp1r3b, Ppp1r9a, Ppp2r1b, Ppp2r2b, Ppp4r4, Ppp6r3, Ppt1, Prag1, Prdm14, Prdx2,
Prex2, Prim1, Prkab2, Prkcb, Prkcq, Prkcz, Prkdc, Prkx, Prmt1, Prodh, Prom1, Prorp, Proser1, Prpf19, Prpf38a, Prpsap2, Prr11, Prr14l, Prss8, Prtg, Prune1, Psip1, Psmb6, Psph, Psrc1,
Ptbp2, Ptcd3, Ptch1, Ptgfrn, Ptgr2, Ptp4a3, Ptpn4, Ptpn5, Ptpn6, Ptprd, Ptprf, Ptprz1, Pygm, Qser1, R3hdm1, Rab11fip4, Rab25, Rab39b, Rab3c, Rab3ip, Rad54b, Ramp2, Ranbp1, Rap1gap2, Rapgef5,
Rasgef1a, Rasgef1b, Rasl11b, Raver2, Rbbp4, Rbm15, Rbm47, Rbmx, Rbmxl1, Rbpms2, Rcc2, Rccd1, Rchy1, Rcn2, Rcor2, Rec8, Reep6, Resf1, Rfc1, Rfc5, Rfwd3, Rfx3, Rfx5, Rgs16, Rgs5,
Rhbdf2, Rhno1, Rhof, Rhou, Rhpn2, Ric3, Rif1, Rimklb, Rims2, Rims3, Rmnd5a, Rnase1, Rnd1, Rnd2, Rnf125, Rnf138rt1, Rnf144a, Rnf26, Rnf44, Rnf5, Rnft2, Rpa3, Rpain, Rpl23, Rpp38,
Rprd1a, Rprm, Rps6ka1, Rpusd3, Rragd, Rtcb, Rtkn, Rtkn2, Rtn4ip1, Ruvbl1, Saal1, Sack1d, Sae1, Sall1, Sall2, Sall4, Sap130, Sars2, Sart3, Sass6, Sbk1, Sc5d, Scamp5, Scarb1, Scg3,
Scgb3a2, Scly, Scml2, Sec11c, Sec61a2, Secisbp2, Selenoi, Sema4c, Sema4d, Sema6a, Sema6b, Sephs1, Septin3, Serinc5, Serpinb9h, Serpini1, Set, Setd5, Setd6, Sez6l2, Sfn, Sfrp2, Sfxn2, Sgo1, Shisal2b,
Shmt1, Shpk, Shroom2, Sin3a, Sinhcaf, Skil, Skp2, Slain1, Slc10a4, Slc16a1, Slc16a10, Slc16a14, Slc16a9, Slc18b1, Slc19a3, Slc22a3, Slc24a2, Slc25a11, Slc25a13, Slc25a39, Slc25a4, Slc25a5, Slc27a6, Slc29a1, Slc29a2,
Slc2a1, Slc2a12, Slc2a3, Slc35f1, Slc37a1, Slc37a4, Slc39a10, Slc39a8, Slc47a1, Slc4a11, Slc5a6, Slc7a3, Slco4c1, Slf1, Slirp, Slx4ip, Smarca5, Smarcc1, Smarcd1, Smc1a, Smc6, Smpd2, Sms, Snrnp200, Snrpa,
Snrpn, Snx10, Sohlh2, Sorbs1, Sord, Sorl1, Sox2, Sox21, Sp4, Sp8, Spag5, Spin4, Spink5, Spint1, Spint2, Spp1, Spry3, Spsb4, Sptbn2, Sqle, Srbd1, Srgap3, Srpk1, Srsf12, St6gal1,
St6gal2, St6galnac3, St8sia2, St8sia3, Stap2, Stk26, Stk32a, Stk33, Stk38l, Ston2, Stox1, Strbp, Stxbp2, Sulf2, Sult4a1, Suv39h2, Sycp2l, Syne2, Syt1, Syt17, Syt4, Syt6, Tacr3, Tada1, Taf11,
Taf15, Taf4b, Taf5, Tardbp, Tars2, Tbc1d1, Tbc1d31, Tbc1d8, Tbcd, Tbl1x, Tc2n, Tcea1, Tcn2, Tcof1, Tdg, Tdp1, Tdrkh, Tdrp, Tead4, Tecr, Tent5b, Terf1, Tesk2, Tesmin, Tet1,
Tex15, Tfam, Tfb1m, Tfcp2, Tgif2, Thnsl1, Thoc3, Thsd7a, Tiam1, Ticrr, Timcc, Timeless, Tkt, Tm7sf2, Tmc7, Tmeff1, Tmem108, Tmem135, Tmem144, Tmem177, Tmem37, Tmem64, Tmem74, Tmem88, Tmem92,
Tmem97, Tmpo, Tmprss11e, Tmprss2, Tmsb15a, Tnfrsf8, Tnnt1, Tnpo3, Tom1l1, Top1mt, Top2a, Tox3, Tpd52, Tpx2, Traf4, Traip, Trap1, Trim24, Trim36, Trim37, Trim45, Trim71, Triml2, Trmt11, Troap,
Tspan15, Tspan18, Tspan33, Tspan7, Ttc19, Ttf2, Tti1, Ttk, Ttll4, Ttll5, Tubb2a, Tubb2b, Tubd1, Txlng, Txndc16, Tyw5, Uba2, Ube2c, Ube2g1, Ube2t, Ubn2, Ucp2, Ugp2, Ugt3a2, Unc13a,
Unc13b, Unc5c, Unc5d, Unc93a, Upf3b, Uqcrh, Usp10, Usp28, Usp49, Usp54, Vamp8, Vangl2, Vash2, Vav3, Vil1, Vps33a, Vrtn, Vsig10l, Vsnl1, Vwde, Wbp11, Wdcp, Wdhd1, Wdr12, Wdr27,
Wdr33, Wdr62, Wdr75, Wdr89, Wfdc2, Wnk2, Wnk3, Wscd1, Xkr5, Xpo1, Xpo4, Xpo5, Xpo7, Xrcc5, Xrcc6, Xtbd1, Ydjc, Yeats4, Ythdc1, Zbtb3, Zbtb39, Zc4h2, Zdbf2, Zdhhc13, Zdhhc15,
Zdhhc22, Zfp42, Zgrf1, Zhx2, Zic2, Zic3, Zic5, Zik1, Zkscan3, Zkscan7, Zmat4, Zmym1, Zmym2, Zmym3, Zmynd8, Znrf3, Zranb3, Zscan10, Zswim5
